Organism: Homo sapiens
Source: Enrichr library L1000 Kinase and GPCR Perturbations
Set type: genes differentially expressed after knockdown, knockout, mutation or overexpression of the named gene
Resource: https://clue.io/

Up-regulated or higher (300):
AAK1, AANAT, ABCA11P, ACVR1B, ADAM20, ADCY8, ADCY9, ADGRV1, ADRA1A, AFDN-DT, AGK, AGTR2, AK2, ALKBH4, AMELY, AMOT, ANKS1B, ASIP, ATAT1, ATXN7L1, B3GALT1, BBS9, BEND5, BRS3, BTBD7,
BTN2A3P, C14ORF56, C8orf44, CACNA1G, CADM4, CASS4, CBLN1, CC2D1A, CCL23, CCZ1, CDH20, CDKL5, CEACAM21, CEP290, CEP41, CHD2, CHD4, CHRNA4, CHRNB3, CHRNB4, CIITA, CLOCK, CNOT4, CNTNAP3B, COL19A1,
CPLANE1, CPLANE2, CRYBB2P1, CRYGB, CSF2, CUL2, CYP2A7P1, CYP2C19, CYP2U1, DAXX, DCAF4, DDX27, DDX49, DHODH, DHRS12, DHX57, DIAPH2-AS1, DKFZP434C153, DLGAP1, DOCK9, DOP1A, DPY19L1P1, DRC11, DUS4L, EDA,
EEA1, EIF1, EIF5B, ELAC1, ENOX2, ERICH1, FAM13C, FAM32A, FBXO22, FCN2, FETUB, FGF23, GAB1, GABARAPL3, GABPB1, GALNS, GCNT4, GLRA1, GMEB1, GNAT1, GNG13, GNL3LP1, GOSR2, GPR32, GPR75,
GPX5, GRIK3, GRM8, GSTM4, GTF3C2, GTF3C5, GUCY2D, HERC2P3, HMHB1, HNRNPA3P1, HOXA2, HRH2, HS3ST3B1, IFNA10, IFNA21, IFT54, IKZF1, IL10, IL17A, IL2, IL21, IL27RA, IL3, IL4, INPP5B,
INTS9, KCNK15, KCNMB3, KCNQ3, KDM4A, KHDRBS1, KIAA1654, KIAA1661, KIF25-AS1, KLHL35, KLRC4, KPNA3, KPNA6, KRT19P2, KRT37, LARP7, LCMT2, LETM1, LIG3, LIG4, LINC00474, LINC02249, LOC100272228, LOC100294145, LOC100507284,
LOC441204, LOC730227, LRCH1, LRPPRC, LYPLA2, LYPLA2P1, MAGEC2, MAP1A, MAP6D1, MAPK11, MAU2, MBL1P, MECP2, MED27, MED31, MIF, MIR600HG, MLH3, MMP26, MPPED1, MROH9, MRPS18C, MRTFA, MTMR9, MTNR1B,
MUSK, MYC, NAA60, NCR1, NDUFAF5, NENF, NIPAL3, NKAIN1, NOS1, NOS1AP, NPY2R, NPY6RP, NRIP2, NRP1, NSUN7, NTN3, NUFIP1, OCRL, OPRD1, OR1D2, OR1E1, OR1F2P, OR1G1, OR2B2, OR2F1,
OR2H1, OR2J2, OR7A10, OR7E19P, OTUD4, PACC1, PAX8, PDCD6, PDGFB, PDIA2, PDZD7, PEF1, PFKFB2, PHKG2, PIN1P1, PMS2P4, POU3F3, PPIEL, PPP4R2, PRAMEF12, PRDM9, PRKAG2, PSG11, PSMC2, PTPN2,
PVT1, R3HCC1L, RAG2, RARS2, RBM26, RFX3, RHOG, RIMS3, RNF122, RNF8, RPS28, RPS6KA6, RRAGB, RUFY3, S100G, SCAND2P, SCN10A, SCRN3, SEPTIN7, SEZ6L, SIGLEC8, SIN3B, SLC16A5, SLC1A6, SLC35F5,
SLC52A1, SLC66A1, SLC66A3, SMIM2, SNAPC2, SNTB2, SNX6, SP3P, SPATA6L, SPINT3, SPR, SSX7, STX2, SYF2, SYNRG, TAS2R9, TCP11L1, TDRKH, TECTA, TMEM242, TMEM80, TNNI3K, TNPO3, TRAV8-3, TRIM62,
TTLL1, TUBB7P, UBE2I, ULBP1, UNC119, URGCP, VPS39, VWA8, WBP4, WDR33, ZFHX2, ZFP64, ZNF132, ZNF202, ZNF223, ZNF277, ZNF3, ZNF33B, ZNF343, ZNF460, ZNF484, ZNF638, ZNF75D, ZNF79, ZXDB

Down-regulated or lower (300):
ACOT9, H3C1, KRT3, HTR1A, TEX264, CCHCR1, OPN1SW, CGGBP1, CEP72, PPM1A, SUZ12P1, GJA1, LMTK2, TIMELESS, OVOL1, SUZ12, TTLL3, ZNF747, KLHL22, TSNAXIP1, CEMP1, ZNF221, TOP3A, MADCAM1, PSMD6,
PTEN, CCNB2, RAB3D, GPATCH4, NFATC2IP, PCDH1, ADGRE3, DALRD3, CAAP1, BET1L, NUP188, PUF60, PLA2G6, DYRK1A, IRGC, VIM, H2BC11, ZNF236, IFT25, FBXO24, GHITM, PLK4, MELK, CYP46A1, TNK2,
ZNF814, OPRL1, CREB3, CENPM, RTEL1, MTOR, OGFR, IZUMO4, TAFAZZIN, HTR4, FNDC8, EEF1A1, SIRT6, KLK15, PDE3A, LOC100506571, MBD2, FNDC11, CRYBA4, POLL, H3C8, H3-4, NEIL3, RAD51, FOXD2,
FSHR, INCENP, KIF24, U2AF2, NCAPH, GPR137, XYLB, CCNB1, ADNP2, GABPA, RPP14, PDK3, NADK, CHAT, BMP3, GTSE1, EFR3B, COQ7, ADCY10, SMG9, PHF24, ZNF280B, HIRIP3, SPAG5, RPL37A,
POU6F1, SPPL2B, KCNK7, C1orf35, MPL, AKAP4, ERCC6L, RREB1, PIWIL2, ABCD2, INSRR, MCM3AP, CEP97, KCNIP2, POLQ, YWHAH-AS1, COLQ, SARS2, RPLP1, PCDHA5, DND1, FAM30A, ZNF639, SMPD2, SYT5,
G6PC2, RECQL4, WDR62, COL11A2, DNAJC4, STK11, MTNR1A, FIRRM, TBX10, KRT35, FANCA, NAA80, DDX51, ACTG1, GIPR, DMC1, KCNJ4, AMPD3, KIFC1, PKMYT1, DTX2, FUT6, MCM4, APOC4, MAP3K10,
BRF1, CNGB3, TRAIP, CYP2F1, GRK2, CDC25C, HABP4, E2F1, POLR3F, AMBN, FUT3, LRRC14, RPS20, FUZ, TAOK2, ZNF384, FEN1, RPL35A, MKI67, BAIAP3, ACADS, UBA3, METTL25B, ESS2, IL17RC,
ATAD5, RGS12, RAD54L, SPN, BRCA2, IGHG1, FAM182B, CHAF1A, PHAF1, KIF20B, POMT2, NCAPG, RDH8, VEZT, ARF6, FUT7, GOLGA2P5, PFKL, RRP7A, TBL2, PIGO, ACRV1, NFX1, ASPM, NACA2,
HJURP, EIF5A2, DNAH2, ZNF74, H2AX, EXO1, RECQL5, ELP6, SFMBT1, CPEB3, FUT2, CACNA1I, EXOSC2, AGFG2, SBNO2, PHF7, AOC2, NUP214, ZNF16, CHRND, DNAH3, LYZL6, DDX28, MIS12, RASGRP2,
DTNB, SPEF1, GATA2, ATG7, H3C7, ATP6V1D, TROAP, KNTC1, ATF7IP, WAPL, VPS53, POLD1, PSMC3IP, PXMP4, KDM4D, SMC4, OIP5, CDT1, HPCAL4, ERN2, AMELX, ATP6V0A1, CHAF1B, FBXL8, SIK2,
TTC22, ATN1, PBRM1, TSKS, RPLP2, GPR157, KIF4A, KIF15, SLC12A4, UCHL5, GAD2, GSN-AS1, SMAD6, HTR2A, STIL, HDAC6, ORC6, MCM9, GP1BA, NOP14-AS1, TRIP11, TCP10L3, BUB1, POU3F4, GPR135,
NCAPH2, KCNA4, BIRC5, KLHDC2, MED25, PGK2, CTDSPL, A4GALT, VSX1, ACTL7B, ZFR2, NIN, GID8, CENPO, RFWD3, APOE, TFDP1, SMG7, TTK, GJA5, ATP6V0A2, FASTKD5, LOC100287483, CRYGC, EWSR1

Gene set: PRPF4B knockdown 96h A549
